GSE178340 1 V 2 CARFILZOMIB HUMAN
Homo sapiens, Enrichr library RummaGEO DrugPerturbations 2025

Study: GSE178340
Set type: genes differentially expressed after treatment with a drug or compound
Resource: https://rummageo.com/

Up-regulated or higher (271):
ENO1, PIM2, PSMB2, STK40, VIM, DGKG, MGAT5, SUPT6H, EPDR1, PSMD8, PYDC1, VDAC3, NAP1L1, TRPV3, GSR, ERAP2, ACADVL, MAPRE2, YWHAG, PSMD11, DYNC1H1, FXYD5, NLRP7, CLTB, TMEM59,
ATP10D, PHGDH, ZFR2, ACTR1A, FLNA, PIR, APOL1, HSPH1, BSDC1, SNRNP70, PSMB7, REXO2, PSMB3, NXPE3, SSR4, ATP6V1A, ACOT13, AGTPBP1, IGFBP3, NMT1, HSP90AB1, CSDE1, ST6GAL1, PSMB5, TXNL1,
SETX, CCDC47, ABCB6, GOLM1, MAP1LC3B, GOLGB1, IRF4, LPXN, ATL1, EEF1G, CYB5R1, PLBD2, CD74, APOL2, TMTC1, KLHL3, VASH2, CTSD, PSMB6, ADPGK, PSMB4, POMP, AKAP13, WNK1, PSMD1,
FAT1, AIFM2, IGLL5, ASF1A, ZKSCAN1, CALCOCO2, EEF1A1, SRGN, PRDX1, NIPAL3, ANXA6, TUBA4A, TPT1, CLCN3, CCNC, RPS6KC1, PSME4, SLC25A21, HINT1, APOF, LGALS8, CHPF2, ZFP36, GDE1, MAN2A1,
HERPUD1, DOCK4, ANKRD17, ECPAS, SLC46A3, IL10RA, PSMD3, SAFB2, PSMD6, TXNRD1, PSMC1, HMOX1, ARID1A, VPS53, HTATIP2, UBR4, PARP4, SEL1L3, RANBP2, ST13, SMG5, IDS, PARP14, LASP1, SLTM,
HSPA1A, SRXN1, MYH9, GABARAPL1, PCYT1A, RNF213, UBXN4, EIF3I, ANXA7, ATP6V0A1, UBR3, IDE, WDR26, PDIA3, DNAJB2, ITGB7, DIAPH1, DLGAP3, FLYWCH1, VCP, RWDD1, SOD1, TTC1, NOMO1, PKM,
DUSP5, LMNA, ATP2B4, PSMA4, USP5, PSMA5, SQSTM1, PSMC5, GAPDH, DST, SLC9A9, VWA5A, FTL, BLOC1S2, PGK1, MRPL45, LOXHD1, GNPDA1, SLAMF7, TUBB4B, FERMT3, SULF1, SFTPA2, B4GALNT1, DNTTIP2,
ZBTB7B, CLU, PRRC2C, MSN, MACO1, HSPA1B, TLR6, BLVRB, PSMD2, TANGO2, TALDO1, PBXIP1, PSMA1, ANXA2, PSMC6, KCNN3, SCPEP1, TRIM37, HIPK2, PPP1R15A, SEC24D, PLAA, TNS3, MYO18A, SLC1A5,
CLTC, HCLS1, NAP1L2, KDM2A, UBE4B, ARHGAP31, LNPK, FAM219A, HERC2, PSMD4, TBCA, RAD23B, PPP1R12A, SLC10A7, NQO2, HYOU1, PCDH1, ZFAND5, VEZT, EPRS1, UFD1, LARP1, CCPG1, ZNF37A, SPATS2,
KIAA1143, ARL8A, PSMD14, LOC112694756, AIM2, NFE2L1, SHC1, GLRX, UCHL1, PLEC, CEP350, NAT8, PSMD13, TUBA1C, SLC7A11, EIF5, UBQLN1, PSMC3, TPM3, MBD4, ZNF740, SAMD9L, CAMK2G, BST2, UBE2L3,
NCLN, MAN2B1, BIRC6, COA6, GADD45A, NPLOC4, STON2, CAPNS1, TMT1A, HSPA5, PSMD12, AKAP9, AREG, PSMC2, PSMC4, HSPA9, CNDP2, NSFL1C, ANP32E, USP14, MED13

Down-regulated or lower (1377):
AASDHPPT, ABCB10, ABHD10, ABHD14B, ABHD17C, ABLIM1, ACAA2, ACSS1, ACTG1, ACTL6A, ACTR1B, ACTR2, ACTR3, ADA, ADD2, ADGRA3, ADISSP, ADSS2, AFG3L2, AFMID, AGPAT3, AGPAT5, AHNAK, AKIP1, AKR1A1,
AKR1B1, AKR7A2, ALCAM, ALDH5A1, ALDH6A1, ALG10B, ALG6, AMOTL1, ANKRA2, ANKRD37, ANKRD44, ANP32A, ANP32B, ANXA2R, AP1S2, AP1S3, AP3M2, APAF1, APEX1, APPL1, ARF3, ARGLU1, ARHGAP11A, ARHGAP19, ARHGAP28,
ARHGAP45, ARHGEF18, ARHGEF38, ARHGEF9, ARL14EP, ARL4C, ARL5A, ARL5B, ARL6IP1, ARMC8, ARPC4-TTLL3, ARRDC2, ASF1B, ASPM, ATAD2, ATAD5, ATL2, ATP11B, ATP11C, ATP13A3, ATP1B1, ATP2A3, ATP5F1A, ATP5F1B, ATP5MC3,
ATP5MK, ATP5PO, ATP8B2, ATRNL1, AURKA, AURKB, AVL9, AZIN1, B4GALT6, BARD1, BAX, BCL10, BCL2, BCL2L11, BCL2L12, BEST3, BIRC5, BLM, BMAL2, BRCA1, BRD3, BRD8, BRI3BP, BRIP1, BTF3L4,
BTN2A2, BUB1, BUB1B-PAK6, BUB3, C12orf75, C16orf95, C18orf54, C1D, C1orf198, C2CD5, C2orf69, C3orf70, C4orf46, C5orf24, C9orf40, CA2, CAAP1, CACNB1, CADPS, CALM1, CALM2, CALM3, CAMK1, CAMTA1, CAPZA2,
CARHSP1, CARMIL1, CARNMT1, CASP10, CASP2, CASP3, CASP8AP2, CAV1, CBFB, CBLN2, CBR4, CBX3, CBX5, CCDC117, CCDC14, CCDC34, CCDC85B, CCNA2, CCNB1, CCNB2, CCNDBP1, CCNE1, CCNE2, CCNF, CCNG2,
CCNI, CCNL1, CCSAP, CD164, CD2AP, CD38, CD47, CD59, CD70, CD79B, CDC20, CDC25A, CDC42BPG, CDC6, CDC7, CDCA2, CDCA3, CDCA4, CDCA5, CDCA7, CDCA7L, CDCA8, CDIN1, CDIPT, CDK1,
CDK19, CDK2, CDK5RAP3, CDT1, CELF1, CELF2, CENPA, CENPE, CENPF, CENPH, CENPI, CENPK, CENPL, CENPQ, CENPU, CENPW, CEP120, CEP135, CEP152, CEP44, CEP55, CEP57, CEP83, CEP97, CERK,
CFAP107, CGAS, CGGBP1, CHAC2, CHAF1A, CHCHD10, CHEK1, CHEK2, CHPT1, CHSY1, CHTOP, CIRBP, CISD3, CKAP2, CKS2, CLIC4, CLK4, CLMN, CLN6, CLPTM1L, CLSPN, CMTM6, CNN2, CNOT6L, CNOT7,
CNOT8, CNRIP1, CNTRL, COLEC11, COMMD3, COMMD3-BMI1, COMMD8, COMTD1, COPG2, COPRS, COPS3, COQ7, CORO1A, CORO7-PAM16, COX5A, COX8A, CPEB2, CPOX, CPSF4, CPSF6, CRACD, CREB1, CREB3L4, CRIM1, CRKL,
CRTAC1, CSF2RB, CSK, CSNK1G2, CSRP1, CTBP1, CTCF, CTDSP1, CTDSP2, CTDSPL, CTDSPL2, CUTA, CXADR, CXCR4, CXXC4, CXXC5, CYB5A, CYCS, CYP26A1, DAPK1, DARS1, DARS2, DBF4, DCAF16, DCAKD,
DCK, DCP2, DCPS, DCUN1D1, DDAH1, DDB2, DDX17, DDX39B, DDX6, DEK, DENND11, DENND1B, DENND2C, DENND3, DENND4B, DENND6A, DEPDC1, DEPDC1B, DESI2, DGCR8, DGKA, DGKH, DGKZ, DHFR, DHODH,
DHTKD1, DHX15, DIMT1, DIP2A, DIS3L, DLGAP5, DNA2, DNAH17, DNAJC19, DNAJC9, DNMT1, DNMT3B, DOCK10, DONSON, DOP1B, DOT1L, DPEP2, DPEP3, DPY19L1, DPY19L2, DSCC1, DSN1, DSPP, DTL, DUT,
DVL2, DYNC2I2, DYRK2, E2F1, E2F2, E2F7, E2F8, ECHDC1, ECI1, ECT2, EDEM3, EEF1E1, EEF2K, EEIG2, EHMT2, EIF1AX, EIF4EBP2, ELMOD2, EMB, EMC9, EMILIN1, EML6, ENC1, ENDOD1, ENDOV,
ENOPH1, ENOSF1, ENPP1, ENTR1, EOGT, EPB41L2, EPHA3, EPHA7, EPHB6, EPN2, EPOP, ERBIN, ERH, ERI1, ERI2, ERMP1, ERO1A, ESCO2, ESPL1, ESRP1, ESYT2, ETNK1, ETS1, ETV6, EXO1,
EXOSC2, EXOSC6, EXOSC8, EXOSC9, EZH2, F11R, FA2H, FAABTP, FAAP100, FABP5, FAM107B, FAM111A, FAM111B, FAM117B, FAM149A, FAM20B, FAM220A, FAM3C, FAM76B, FAM89A, FAM91A1, FANCA, FANCG, FANCI, FANCL,
FAR1, FAR2, FARP1, FAU, FBL, FBXO22, FBXO25, FBXO34, FBXO41, FBXO45, FBXO48, FBXO5, FCHO2, FCHSD2, FDX1, FEN1, FGD4, FGF13, FIGNL1, FJX1, FKBP5, FLVCR1, FLYWCH2, FMR1, FNIP1,
FNIP2, FOXM1, FOXN2, FOXP2, FSAF1, FUS, FUT9, FUZ, G2E3, GABPA, GALNT6, GANC, GAS2L3, GATD1, GATM, GBE1, GCA, GCNT1, GCSAM, GCSH, GET1, GFI1, GFPT1, GGA1, GGA2,
GGCT, GGH, GINS1, GINS3, GINS4, GLDC, GLI3, GLMN, GLS2, GLUL, GLYAT, GM2A, GMCL1, GMFG, GMNN, GMPS, GNAL, GNAS, GNG7, GOLGA8H, GOLGA8S, GOLPH3, GOLT1B, GPN3, GPR160,
GPR63, GPRIN3, GPX4, GRIK4, GRK2, GRSF1, GTSE1, GUCD1, GUF1, H2AZ1, H2AZ2, H3-3B, HACD2, HAT1, HAUS2, HBS1L, HDAC1, HDGF, HEATR5B, HEBP1, HELLS, HELQ, HES6, HIBADH, HIGD1A,
HIPK3, HJURP, HMGB1, HMGB2, HMGB3, HMGN1, HMGN2, HNRNPA0, HNRNPA1, HNRNPA2B1, HNRNPA3, HNRNPD, HNRNPF, HNRNPH3, HNRNPK, HNRNPL, HNRNPLL, HOOK1, HOOK2, HOXB3, HP1BP3, HPGD, HPRT1, HPSE, HRK,
HS2ST1, HS6ST3, HYCC1, ICE2, ICMT, ID2, ID3, IDH2, IER3IP1, IER5, IFNAR2, IFNLR1, IFT122, IL17D, IMPA2, IMPDH2, INAVA, ING1, INSR, IPO5, IRAG2, IRF2BP2, IRF9, ISOC1, ITGA6,
ITGA8, IVNS1ABP, JAKMIP1, JPH1, JRKL, JTB, KANK2, KATNAL1, KBTBD2, KCNA3, KCNH8, KCNQ1, KCNQ5, KDM1B, KHDC4, KIAA1586, KIF11, KIF14, KIF15, KIF18B, KIF20A, KIF20B, KIF22, KIF23, KIFC1,
KLF12, KLF13, KLF3, KLF7, KLF9, KLHDC3, KLHL15, KLHL23, KLHL24, KLHL32, KLHL8, KNL1, KNTC1, KPNB1, LANCL1, LBR, LDHA, LDLR, LDLRAD4, LEF1, LGR4, LHFPL6, LIN9, LLGL1, LMBRD1,
LMNB1, LMNB2, LMO4, LMO7, LONP1, LRIG1, LRP5, LRRC20, LRRC3, LRRC40, LRRC42, LRRC57, LRRCC1, LRRK1, LRRN4CL, LRWD1, LSM11, LSM14B, LSM2, LSM5, LSM8, LSR, LY75-CD302, LYPLA1, LZTFL1,
MAD2L1, MAGOHB, MAL2, MAN1A1, MANEA, MAP3K20, MAP3K21, MAP3K3, MAP3K7, MAPDA, MAPK1, MAPK13, MARCKS, MARCKSL1, MAT2A, MAZ, MBNL1, MBNL3, MBOAT2, MCM10, MCM3, MCM4, MCM5, MCM6, MCM7,
MCM8, MCMBP, MCRIP1, MCU, MCUB, MCUR1, MDFIC, MDM2, MEAF6, MED12L, MED14, MED28, MEIS2, MELK, METAP1, METRNL, MFNG, MFSD6, MID1IP1, MIMS1, MIS18BP1, MITF, MKI67, MLLT6, MMD,
MMS22L, MMUT, MND1, MNX1, MOB1A, MORN2, MOSPD2, MPG, MPPED2, MPZ, MRE11, MRPL15, MRPS24, MRTFB, MSANTD3-TMEFF1, MSH2, MSH6, MSI2, MSL1, MSL3, MTBP, MTCL1, MTF2, MTMR12, MTR,
MTURN, MYB, MYBL2, MYD88, MYLK4, MYO7A, MYSM1, MZT1, MZT2B, N4BP2, NAA40, NAB1, NADK2, NAE1, NASP, NATD1, NAV1, NCAPD2, NCAPG, NCAPG2, NCAPH, NCBP1, NDC1, NDC80, NDNF,
NDUFS7, NDUFV2, NEK2, NEK7, NEMP1, NEMP2, NEURL1B, NFATC1, NFATC2IP, NFIL3, NFIX, NFKBIZ, NFYB, NHERF1, NHLRC2, NHLRC3, NIPSNAP3A, NLRC5, NNT, NPAT, NPNT, NPR2, NR2C1, NR2C2AP, NRAS,
NREP, NRM, NSD2, NTAN1, NTPCR, NUCB2, NUCKS1, NUDT1, NUDT21, NUDT22, NUDT4, NUDT4B, NUDT8, NUF2, NUFIP2, NUP188, NUP93, NUSAP1, NUTM2A, OCLN, OGFRL1, OGG1, OGT, OPN3, ORAI2,
ORC6, OSBPL1A, OSBPL8, OSGEPL1, OSGIN2, OTULINL, OVOL2, OXCT1, OXR1, OXSR1, PABIR2, PABPC1L, PAICS, PALM2AKAP2, PALS2, PAQR3, PAQR4, PAXIP1, PBK, PBX1, PCBP2, PCDHB11, PCLAF, PCMTD2, PCNA,
PCNP, PDCD4, PDE4A, PDE7A, PDGFC, PDHA1, PDLIM1, PDLIM3, PDPK1, PDS5A, PDS5B, PDXP, PEDS1, PEG10, PELI1, PER2, PERP, PFAS, PGAP2, PGM3, PHC2, PHF10, PHF13, PHF19, PHF2,
PHIP, PHLDA1, PHTF2, PI4K2B, PIAS2, PIDD1, PIGF, PIGW, PIGX, PIK3AP1, PIK3CB, PIK3R3, PIMREG, PITPNC1, PKIA, PKMYT1, PKN1, PKN2, PKP4, PLA2G12A, PLAG1, PLCL1, PLCXD1, PLEKHA2, PLEKHJ1,
PLK1, PLK4, PLPP6, PLSCR1, PM20D2, PMAIP1, PMS1, PMVK, PNMA1, PNPLA2, PNRC1, PNRC2, POGK, POLD3, POLE2, POLE3, POLR1A, POLR1H, POLR2E, POLR2H, POLR2L, POLR3K, POTEF, PPA2, PPIP5K2,
PPP1CA, PPP1CB, PPP1CC, PPP1R15B, PPP1R16B, PPP1R9A, PPP3CA, PPP3R1, PRDM5, PRELID3B, PRG2, PRKAR2B, PRKD2, PRKD3, PRMT3, PRPS2, PRR11, PRR15, PRR5L, PRRC1, PRXL2A, PSIP1, PSMG1, PSMG2, PSMG3,
PTAR1, PTBP1, PTBP3, PTEN, PTGER4, PTGR3, PTMA, PTMS, PTPDC1, PTPN22, PTPN6, PTPN7, PTTG1, PUM2, PUSL1, PXMP2, PXMP4, PYCR2, PYGO2, QKI, QSER1, RAB11FIP2, RAB23, RAB27A, RAB33B,
RAB36, RAB3IP, RAB4A, RAB8B, RACGAP1, RAD21, RAD51, RAD51AP1, RAD51D, RAD54B, RAD54L, RAI1, RAI14, RALGPS2, RALY, RAN, RANBP1, RANGRF, RAPGEF5, RASA4, RASA4B, RASSF3, RAVER2, RBBP4, RBBP7,
RBBP8, RBL1, RBL2, RBM3, RBM38, RBMX, RCAN2, RCAN3, RCC2, RECQL, RECQL4, REEP4, REEP5, RETREG1, REXO5, RFC3, RFC4, RFC5, RFWD3, RFX5, RGS10, RHOA, RHOBTB3, RHOT2, RHOU,
RHPN2, RIBC1, RIC1, RMI2, RNASEH2B, RNF125, RNF138, RNF141, RNPS1, RO60, RORB, RPA3, RPIA, RPL18, RPL18A, RPL23A, RPL29, RPL36A, RPL39, RPL9, RPRD1A, RPS10, RPS12, RPS14, RPS16,
RPS18, RPS19, RPS21, RPS27L, RPS28, RPS3A, RPSA, RPUSD1, RRAD, RRAGD, RRM2, RSL24D1, RSRP1, RTKN2, RUMY1, RUMY4, RUNX2, RUNX3, RUSC1, S100PBP, SACM1L, SAE1, SAMD1, SAMD9, SAPCD2,
SCAI, SCAMP1, SCARB2, SCCPDH, SCD5, SCML1, SCML2, SCOC, SDC1, SEC14L1, SEC14L2, SEH1L, SELENOH, SELENOP, SELENOW, SENP1, SEPHS1, SEPTIN10, SEPTIN11, SEPTIN6, SEPTIN8, SERBP1, SERP1, SESTD1, SET,
SF3B3, SFXN1, SFXN2, SGO1, SGO2, SGPP1, SH2B2, SH3BGRL, SH3BP1, SH3GLB2, SHCBP1, SHISA3, SHLD2, SHMT1, SHMT2, SIMC1, SIN3A, SIPA1, SIRT1, SIVA1, SIX1, SKA1, SKA2, SKIL, SLBP,
SLC10A3, SLC11A2, SLC12A9, SLC16A7, SLC19A2, SLC20A1, SLC25A1, SLC25A15, SLC25A22, SLC25A36, SLC25A37, SLC25A4, SLC25A40, SLC25A42, SLC25A5, SLC29A1, SLC2A4RG, SLC30A2, SLC35B2, SLC35D1, SLC35D4, SLC35H1, SLC37A4, SLC38A1, SLC4A7,
SLC9A3, SLF2, SLFN11, SLFN13, SMAD2, SMARCB1, SMARCC1, SMARCD2, SMC3, SMC4, SMC5, SMIM13, SMIM26, SMTN, SMYD2, SNCAIP, SNTB2, SNX11, SNX18, SNX25, SNX30, SNX5, SOAT1, SOD2, SORT1,
SOS1, SOX12, SOX2, SOX4, SP3, SP4, SPC25, SPCS2, SPCS3, SPDL1, SPG21, SPIN4, SPNS1, SPPL2B, SRD5A1, SREK1IP1, SRGAP2B, SRGAP2C, SRP9, SRPK3, SRSF1, SRSF10, SRSF11, SRSF2, SRSF3,
SRSF7, SSBP2, SSR1, SSR3, ST14, ST3GAL5, ST8SIA4, STARD4, STARD5, STIL, STK11, STK17B, STK24, STK26, STK39, STK4, STMN1, STOX1, STRADB, STRBP, STRIP2, STXBP1, STYX, SUB1, SUGP2,
SUMO2, SUV39H2, SUZ12, SVIP, SYCP2, SYK, SYNC, SYNCRIP, SYNGR2, SYPL1, TACC3, TAF9B, TAFA5, TANC1, TAPT1, TARBP1, TASOR, TBC1D9, TBCCD1, TBL1XR1, TCAIM, TCEA1, TCF19, TCF7L1, TCF7L2,
TCOF1, TDG, TECR, TET1, TEX264, TEX30, TFAM, TFDP1, TFRC, TGFA, THAP2, THNSL1, THOC1, TIFA, TIMM17A, TIMP2, TK1, TKFC, TLCD4, TLE4, TMBIM4, TMC8, TMED10, TMED8, TMEM106B,
TMEM106C, TMEM131L, TMEM14A, TMEM14B, TMEM161B, TMEM170B, TMEM183A, TMEM209, TMEM216, TMEM243, TMEM258, TMEM65, TMOD2, TMOD3, TMPO, TMSB10, TMTC4, TMX1, TMX4, TNFAIP8, TNFRSF1B, TONSL, TOP2A, TOP2B, TOPBP1,
TP53I13, TP53INP1, TPM1, TPP2, TPX2, TRABD, TRABD2A, TRAM1, TRAM2, TRIB2, TRIM32, TRIM52, TRIM59, TRIP13, TRMT10A, TROAP, TRUB1, TSEN54, TSLIG2, TSPAN7, TSTD1, TTF2, TTK, TTLL12, TTPAL,
TUBA1B, TUBB, TUBE1, TUBG1, TUBGCP4, TXNDC16, TXNDC17, TXNRD3, TYMS, UACA, UAP1, UAP1L1, UBA2, UBAC2, UBE2C, UBE2E1, UBE2J1, UBE2S, UBE2T, UBE2V2, UBL4A, UBQLN4, UBR7, UBXN11, UCK1,
UCK2, UCP2, UGP2, UHMK1, UHRF1, UHRF2, UNC13C, UNG, UPF3A, UQCRC1, UQCRH, USB1, USP1, USP13, USP22, USP28, USP46, USP48, USP49, UXT, VAV1, VAV3, VEZF1, VHL, WDHD1,
WDR76, WDR82, WDR90, WDTC1, WEE1, WNK2, WRNIP1, XBP1, XRCC2, XYLB, YDJC, YOD1, YPEL1, YWHAH, YWHAQ, ZBTB11, ZBTB18, ZBTB25, ZBTB33, ZBTB34, ZBTB41, ZBTB44, ZBTB5, ZBTB8A, ZC2HC1A,
ZDHHC13, ZDHHC17, ZDHHC2, ZDHHC23, ZMIZ2, ZNF107, ZNF117, ZNF200, ZNF207, ZNF22, ZNF253, ZNF273, ZNF280B, ZNF395, ZNF398, ZNF587, ZNF672, ZNF681, ZNF704, ZNF706, ZNF714, ZNF724, ZNF768, ZNF92, ZNRF2,
ZWILCH, ZWINT
